Silenced gene: HOXA6
Species: Homo sapiens
Database: CM4AI KOLF21J CRISPRi Gene Perturbation Atlas, Harmonizome

Up-regulated genes (211):
ABRA, ADA, ADAM2, ADRA1B, ADRB1, AKR7A3, ALB, ALDH9A1, AMACR, AMER3, ANGPTL3, APLN, ARHGAP36, ARHGAP40, ARHGAP5, ARSF, B4GALNT2, BARX2, BMP3, BOLA1, BPHL, BRD10, C13orf46, C1GALT1C1L, C8orf89,
CA6, CABP4, CAMK2B, CAPN1, CCDC198, CCL17, CD164, CD28, CD53, CD68, CES5A, CFAP107, CFAP184, CHRNA1, CIMAP1C, CLDN2, CLEC18C, CLNS1A, CLTC, CPA2, CRYGA, CSF1R, CSNK1G3, CYP4B1, DBH,
DBX2, DCAF12, DDTL, DDX55, DEPP1, DNAL1, DNASE1L3, EBLN2, EFHD2, ELOVL3, EOMES, EPCIP, ERVV-1, ETF1, FABP9, FAM209B, FAM9B, FBLIM1, FGF17, FIBIN, FMO2, FNDC9, GALC, GALT, GCNT3,
GDF10, GET4, GJA9, GJC2, GLIPR1, GPR132, GRAPL, GSDME, GSTM5, GTF2A1L, GUCY1A1, GULP1, HADHA, HS3ST5, IL21R, IL2RA, IL9R, ISL2, ITIH5, JCHAIN, KCNK16, KHK, KLHL20, KRT15, LGI1,
LMOD2, LOC122455340, LRRC24, LRRC74B, LRRN4CL, LYG2, MAGEB2, MAGEC3, MALSU1, MAP2, MCM5, MDFIC2, MED27, MESP1, MILR1, MRM1, MS4A15, MS4A4A, MSX2, MYF6, MYH13, MYH15, NENF, NLRP3, NPNT,
NT5C3A, NUDT21, NXPE1, OLAH, OR52E5, OR8D4, ORC5, ORM2, P2RX1, P2RY13, PAXBP1, PCARE, PCDHA2, PCDHGB2, PCDHGB3, PGAM5, PHOX2A, PKD2L1, PRDM12, PSCA, PTGS1, PTPN22, PVRIG, RABL6, RETNLB,
RFPL2, RHEX, RNF40, RSPO2, RUFY4, S100A16, SAYSD1, SECISBP2, SERPINA10, SERPINB11, SIGLECL1, SLC22A13, SLC22A16, SLC25A28, SLC26A4, SLC35G5, SLC37A2, SLC45A2, SLC7A4, SLCO6A1, SPATA32, SPEF1, SPINK13, SPRYD4, SRGN,
SRL, SSTR3, STRIT1, STX3, TANC1, TAS2R10, TCF21, TCIM, TCP11, TEX13B, TEX35, TFF2, THBD, THEM5, TLE7, TMEM156, TMEM235, TMIGD3, TMPRSS4, TNFSF15, TRIM15, TRIM7, TRPC5OS, TRPC7, UCN,
USH1G, VENTX, WDR17, WFDC1, ZAN, ZNF132, ZNF283, ZNF582, ZNF648, ZNF664, ZSWIM1
